Organism: Homo sapiens
Source: Enrichr library LINCS L1000 Chem Pert
Set type: genes differentially expressed after treatment with a drug or compound
Resource: https://clue.io/

Up-regulated or higher (58):
- RNPS1 (RNA binding protein with serine rich domain 1)
- PPP1CA (protein phosphatase 1 catalytic subunit alpha)
- PSD4 (pleckstrin and Sec7 domain containing 4)
- SOX4 (SRY-box transcription factor 4)
- DOCK9 (dedicator of cytokinesis 9)
- PPP1R7 (protein phosphatase 1 regulatory subunit 7)
- HSPG2 (heparan sulfate proteoglycan 2)
- CDKN2D (cyclin dependent kinase inhibitor 2D)
- BCLAF1 (BCL2 associated transcription factor 1)
- TGM2 (transglutaminase 2)
- KIR3DL1 (killer cell immunoglobulin like receptor, three Ig domains and long cytoplasmic tail 1)
- ATG4A (autophagy related 4A cysteine peptidase)
- AMZ2 (archaelysin family metallopeptidase 2)
- BRD3OS (BRD3 opposite strand)
- CMAS (cytidine monophosphate N-acetylneuraminic acid synthetase)
- HTR5A (5-hydroxytryptamine receptor 5A)
- DNAI2 (dynein axonemal intermediate chain 2)
- CDC42EP1 (CDC42 effector protein 1)
- PPP1R3A (protein phosphatase 1 regulatory subunit 3A)
- ABI2 (abl interactor 2)
- NUMA1 (nuclear mitotic apparatus protein 1)
- CEP76 (centrosomal protein 76)
- ACD (ACD shelterin complex subunit and telomerase recruitment factor)
- CDH6 (cadherin 6)
- AIF1 (allograft inflammatory factor 1)
- CD163 (CD163 molecule)
- ESR1 (estrogen receptor 1)
- SESN1 (sestrin 1)
- ITGB4 (integrin subunit beta 4)
- LSM14A (LSM14A mRNA processing body assembly factor)
- DECR2 (2,4-dienoyl-CoA reductase 2)
- XPNPEP1 (X-prolyl aminopeptidase 1)
- DUSP7 (dual specificity phosphatase 7)
- CACYBP (calcyclin binding protein)
- DDX3X (DEAD-box helicase 3 X-linked)
- H3C8 (H3 clustered histone 8)
- IFNAR1 (interferon alpha and beta receptor subunit 1)
- CPSF7 (cleavage and polyadenylation specific factor 7)
- TGM1 (transglutaminase 1)
- CRBN (cereblon)
- FRMPD1 (FERM and PDZ domain containing 1)
- ASH1L (ASH1 like histone lysine methyltransferase)
- FOXO3 (forkhead box O3)
- ISL1 (ISL LIM homeobox 1)
- KLK8 (kallikrein related peptidase 8)
- MYL9 (myosin light chain 9)
- ATP6V0C (ATPase H+ transporting V0 subunit c)
- MARS1 (methionyl-tRNA synthetase 1)
- HDGFL3 (HDGF like 3)
- CAPZA2 (capping actin protein of muscle Z-line subunit alpha 2)
- CACNA1G (calcium voltage-gated channel subunit alpha1 G)
- NUP188 (nucleoporin 188)
- CRELD2 (CRELD disulfide isomerase 2)
- ISG20 (interferon stimulated exonuclease gene 20)
- C6orf62 (chromosome 6 open reading frame 62)
- KATNA1 (katanin catalytic subunit A1)
- ASPH (aspartate beta-hydroxylase)
- DNAJC9 (DnaJ heat shock protein family (Hsp40) member C9)

Down-regulated or lower (49):
CCDC40, LGR5, BBIP1, CA12, ARHGAP33, POLE2, PHKB, CAPRIN1, AFF1, ANKRA2, PPFIBP2, SGF29, CLEC7A, LILRB3, TFDP1, CRK, RASA1, PNKP, TANC2, AURKA, HSPD1, FXYD5, CACNA1I, ADAR, ATXN2L,
ARHGAP25, ALOX5AP, ASMT, HADH, ATP2B1, DDR1, RRN3, AOAH, BEX4, NAXD, CSGALNACT2, GNA15, ST8SIA3, EIF5A, PTPN21, BABAM2, IL22RA1, CLN8, RPL39L, AQP1, HBB, CAPN1, RFC5, ARHGEF18

Gene list: CPC014 HCC515 6H-mosapride-10.0
